citiolone-4311
Homo sapiens, Harmonizome dataset CMAP Signatures of Differentially Expressed Genes for Small Molecules

Set type: small molecule perturbation
Association: gene-small molecule associations by differential expression of gene following small molecule perturbation
Measurement: gene expression by microarray

Increased expression (98):
A2M, ABCA2, ABCG4, ADAMDEC1, ADAMTSL4, ADGRG1, ARSD, ATXN8OS, AVPR1B, BMP7, BMPR1B, BTF3P11, CAMK4, CAMP, CD52, CD82, CDK18, CLEC4M, COL6A1, COX6A2, CPB2, CPZ, CYP1A2, DCAF1, DEPDC5,
DMPK, DNAJC16, DPF1, EPS8L3, FBXW10B, FEZ1, FGF12, FGF4, FOXD2, FRMD1, FUT6, FZR1, GPR137, H2AX, HBB, HECW1, HMGA1, HSF1, HSPA6, HSPG2, IL10, ITGA7, KIF1C, KNG1, LIM2,
LOC100131532, LTBP4, LYZ, MCFD2, ME1, MPZ, MSLN, MTA1, MUC5AC, N4BP1, NDNF, NHERF2, NPIPB15, NPTX2, NPY5R, NRCAM, OLFM1, PASK, PAX9, PBXIP1, PLAAT1, PLEKHS1, PNMA8A, PPP2R2B, PTPRR,
PXN, RUNX1T1, SCNN1G, SDHB, SFTPB, SLC1A7, SORBS3, SPRR3, SSX3, SYDE1, SYNJ2, SYT2, TBCD, TICAM1, TNFSF11, TNPO2, TNS4, TRIM3, TTLL3, XRCC4, YWHAE, ZIC3, ZNF24

Decreased expression (97):
ABI3BP, ACTC1, ALDH1B1, ANKRD36, APBB3, ARHGEF38, ARID3A, ARL15, ASAP1-IT1, ATAD5, ATG16L1, BIRC3, C1S, CCDC88C, CCP110, CEP295, CEPT1, CSRNP3, DBF4B, DBNDD1, DDX6, DNAJC1, DNAJC17, EHF, ERCC4,
FAAP100, FAM169A, FIP1L1, GATC, GFPT2, GNG4, GSTCD, H1-3, H1-4, H2AJ, H2BC14, H4C3, HOXC8, IFI6, IFIT2, INCENP, ING4, IRAK4, ITK, KIRREL1, KLHL27, KLHL28, MTA2, NFAT5, NFIX,
NME5, NUTF2, PCYT2, PDP1, PER3, PHLDA3, PID1, PLEKHA2, PMCH, POLR1F, POLR1G, PPP1R9A, PRKAB2, PRRC1, RASSF8, RHPN1-AS1, RPRM, RPS14P3, SERTAD3, SH3TC1, SLC67A1, SMG1, SPIN1, SSR3, ST6GALNAC2,
TAF13, TAGLN, TANC2, TEAD1, TGFBRAP1, TIPRL, TMC5, TTBK2, UBE2W, VGLL3, WWC2, XPC, XYLT2, ZBTB38, ZBTB6, ZNF184, ZNF37BP, ZNF442, ZNF667, ZNF668, ZNF702P, ZNF770
